Organism: Homo sapiens
Source: Enrichr library LINCS L1000 Chem Pert
Set type: genes differentially expressed after treatment with a drug or compound
Resource: https://clue.io/

Up-regulated or higher (24):
- ABAT (4-aminobutyrate aminotransferase)
- ACKR3 (atypical chemokine receptor 3)
- AZGP1 (alpha-2-glycoprotein 1, zinc-binding)
- BTG2 (BTG anti-proliferation factor 2)
- CADM1 (cell adhesion molecule 1)
- CHIC2 (cysteine rich hydrophobic domain 2)
- CYP26B1 (cytochrome P450 family 26 subfamily B member 1)
- EGR1 (early growth response 1)
- ERBB3 (erb-b2 receptor tyrosine kinase 3)
- ESR1 (estrogen receptor 1)
- FOSB (FosB proto-oncogene, AP-1 transcription factor subunit)
- IFIT1 (interferon induced protein with tetratricopeptide repeats 1)
- ITGAV (integrin subunit alpha V)
- KRT23 (keratin 23)
- NPY1R (neuropeptide Y receptor Y1)
- PERP (p53 apoptosis effector related to PMP22)
- PLCB1 (phospholipase C beta 1)
- PSD3 (pleckstrin and Sec7 domain containing 3)
- SERPINA3 (serpin family A member 3)
- SERPINA5 (serpin family A member 5)
- STAB1 (stabilin 1)
- TGFBR3 (transforming growth factor beta receptor 3)
- TNFAIP6 (TNF alpha induced protein 6)
- VAV3 (vav guanine nucleotide exchange factor 3)

Down-regulated or lower (15):
JMJD6, MRPS2, PNP, FOSL1, PHLDA2, SLC25A13, DUSP4, ID1, CSRP1, GPRC5A, MALL, CA2, EFNB2, TLCD3A, SLC4A4

Gene list: LJP005 BT20 3H-buparlisib-3.33
